Organism: Rattus norvegicus
Source: Enrichr library DrugMatrix
Set type: genes differentially expressed in rat or human cells and tissues after a compound
Resource: https://ntp.niehs.nih.gov/drugmatrix/

Up-regulated or higher (336):
Abcc6, Acadl, Acox2, Adh1c, Adi1, Adra2b, Adtrp, Aif1, Akr1c14, Akr1d1, Anapc11, Anp32a, Apcs, Apoa1, Apoa2, Apoe, Arl1, Tat, Atp5f1c, Atp5mc3, Atp5pb, Atp5po, Atp6v1c1, Atp6v1h, Avpr1a,
Bet1, Btf3, Btg2, Bzw1, C18h18orf32, C4bpa, C4bpb, C8b, Calm2, Canx, Cavin3, Ccdc47, Ccl6, Cd302, Cd74, Cdc50a, Cdh1, Cdkn1a, Cdo1, Ces1c, CES5, Cfi, Chac1, Chrnb1, Cib1,
Cisd1, Clk4, Clpx, Coa5, Copb2, Cops9, Cox19, Cox7a2l, Cpn1, Cpt1a, Cstb, Cuta, Cxcl1, Cyp17a1, Cyp1a2, Cyp2a2, Cyp2c22, Cyp2e1, Cyp7a1, Ddc, Decr1, Dexi, Dgat2, Dhrs1, Dhrs3,
Dio1, Uox, Dpyd, Dpys, Dram2, Dstn, Dus1l, Ebp, Echdc2, Eef1b2, Ei24, Eif2s1, Eif2s2, Eif3g, Emc10, Emc2, Emc3, F10, Fabp7, Fads2, Fahd2a, Fasn, Fbh1, Fbp1, Fbxw5,
Fcna, Fetub, Fh, Fkbp11, G0s2, G6pc1, Gadd45gip1, Gbe1, Gc, Gcgr, Gck, Gdf15, Gk, Grhpr, Grpel1, Gspt1, Gsta3, Haao, Hacd2, Hadhb, Hbs1l, Herpud1, Hmgn1, Hprt1, Hspa8,
Hspb3, Hspe1, Ilk, Immt, Insig2, Itih3, Kansl2, Kat2b, Khk, Pnp, Kynu, Laptm4b, Larp4b, Larp7, Ldhal1, Lhpp, LOC498277, LOC685548, Lrp1, Mat1a, Mbl1, Mcee, Mdh2, Mfsd2a, Mgat1,
Mgmt, Mgst1, Mpnd, Mrfap1, Mrpl10, Mrpl15, Mrpl16, Mrpl17, Mrps16, Mrps24, Mrps7, Msmo1, Msrb1, Mtarc2, Mtch2, Mvd, Mvk, Myd88, Nap1l4, Ndufa5, Ndufb11, Ndufb7, Ndufb8, Ndufs7, Nedd4,
Nit1, Nit2, Nme1, Npm1, Nrep, Ntmt1, Nudt21, Nupr1, Optn, Osbpl9, Ostf1, P4hb, Pah, Park7, Parp16, Pck1, Peli1, Pemt, Pfdn1, Pgrmc1, Pitpnb, Pkdcc, Plbd1, Plbd2, Pmpca,
Pmvk, Pold4, Pole4, Polg2, Pon1, Ppa1, Ppcs, Ppp1ca, Ppp1r3c, Prdx1, Prdx2, Prdx4, Prelid1, Prkd3, Prodh2, Psma5, Psma6, Psmb2, Psmb3, Psmb7, Psmd3, Psmd6, Psmg1, Pttg1ip, Puf60,
Pxmp2, Qprt, Rab29, Rab5if, Rad23b, Rbm25l1, Rbm8a, Rbp1, Rcbtb2, Rcl1, Reep6, Retsat, RGD1565157, Rhoa, Rnase4, Rnf10, Rnf5, Rpl21, Rpl23, Rpl32, Rps10, Rps11, Rps15, Rps19, Rps3a,
Rpsa, Rrad, RT1-Da, Rtl8a, S100a16, Samm50, Sar1b, Sccpdh, Scoc, Sdc2, Sdf4, Sec11a, Selenop, Selenow, Serf2, Serpina11, Serpind1, Serping1, Sigmar1, Slc19a2, Slc22a18, Slc22a7, Slc25a20, Slc25a25, Slc25a33,
Slc27a2, Slc2a5, Slc35b4, Slc37a4, Slc38a2, Slc66a2, Slco2b1, Smpd1, Snrnp25, Snw1, Sod1, Sparc, Spcs3, Sqor, Srd5a1, Ssna1, Ssx2ip, St3gal6, Stmp1, Suclg1, Sult1e1, Sult2a1, Sumo3, Syt11, Tbca,
Tfrc, Timm13, Timm23, Timm8a1, Tmcc2, Tmem126a, Tmem14c, Tmem176a, Tmem256, Tmem97, Tprg1l, Tram1, Tsc22d1, Tsku, Tst, Tubb4b, Txn1, Ube2b, Ube2f, Ube2r2, Ube2z, Ubqln1, Uqcrc2, Uqcrh, Urah,
Use1, Usp3, Usp38, Vmp1, Vps29, Wbp2, Wfdc2, Yipf1, Yipf5, Zfp354a, Zfp36l1

Down-regulated or lower (264):
Aadac Aadat Abcc2 Abtb2 Acaa2 Acadvl Acly Acp2 Acp3 Acsl1 Acsl4 Adipor2 Adora3 Adra1b Agxt2 Ahcy Ak3 Akap4 Alb Alcam Aldh3a2 Amacr Amfr Ang Ankrd13c
Apoa5 Apoc1 Arf4 Arf5 As3mt Asgr1 Asgr2 Asic3 Atp5f1a Atp5mc2 Azgp1 Baat Bckdhb Bkgd Bola1 Bri3 Bsg C1qa C1qb C1qbp C1s C3 C9 Ca3 Capn15
Ccng1 Cebpa Chmp5 Chpt1 Chst10 Churc1 Cideb Clta Clu Cmbl Commd5 Comt Cox5a Cp Cpt2 Creg1 Crot Crym Csad Ctdsp1 Cxxc5 Cyb5a Cyp2c11 Cyp2c6 Cyp3a18
Cyp3a23-3a1 Dapk1 Dcxr Ddx24 Ddx6 Diaph1 Dmgdh Dnajc3 Dusp2 Dusp7 Ece1 Echs1 Ehhadh Eif5 Ephx2 Erlin1 Ethe1 F5 Faap24 Fabp1 Fads1 Fkbp1a Ftcd Fth1 Furin
Fyttd1 Fzd5 Gabarap Galnt2 Gamt Gchfr Gclm Ghdc Gldc Glod5 Glul Gnmt Gsta2 Gstt3 Guk1 Hadh Hand1 Hao2 Hectd1 Hhex Hibadh Hmga2 Hnrnpk Hp Hsd17b10
Hsd17b12 Hsd17b2 HSD3B Hsd3b7 Htra1 Hypk Ibsp Icam1 Igfbp3 Il6st Inhbe Irf2bpl Itih4 Jade1 Kank1 Katnbl1 Kcna2 Kdelr2 Klkb1 Kmt2b Lage3 Lamp1 Lamp2 Lcat Ldha
Lhfpl3 Lman1 LOC120101643 LOC120102456 Macrod1 Mag Map2k5 Map3k12 Mgat3 Mgat4b Micos10 Mpst Mrps33 Mrps5 Mtarc1 Mtdh Mtss1 Mxd4 Ndufs6 Nfib Nipsnap3a Nlgn2 Nme2 Nptxr Nr1h3
Orm1 Os9 Osgin1 Pabir1 Pccb Pcmtd2 Pdia3 Pecr Perp Pgap6 Phb2 Pi4kb Pigr Pld2 Plg Plpp3 Pon2 Popdc2 Prph Psma2 Psmd13 Psme1 Ptpn7 Pts Qki
Rai14 Rarres2 Rbbp7 Rdh7 RGD1561181 Rnf130 Rpl10 Rpl12 Rpl35a Rpl39 Rpl6 Rps17 Rps20 Rps7-ps20 Rps8 Rrp7a Sars1 Sdhb Selenof Serp1 Serpina10 Serpina3n Sert1 Shmt2 Slc10a1
Slc25a30 Slc38a4 Slpi Smad5 Smim14 Smpdl3a Son Spon2 Srsf5 Stac3 Stard10 Stt3b Sult1a1 SULT1C1 Tacr1 Tars1 Tgoln2 Timm10 Tln2 Tmbim6 Tmed9 Tmem150a Tmem175 Tmem205 Tmub1
Tnf Tnfsf12 Tob2 Tpsb2 Txndc15 Ugt2b15 Upb1 Usp18 Usp2 Vegfa Vkorc1 Vps51 Wbp1l Wsb2

Set: Fluphenazine-2.5 mg/kg in Corn Oil-Rat-Liver-0.25d
